Gene set: BRD-K99582188_-666_HEPG2_6.0_h_10.0_um
Species: Homo sapiens
Database: Harmonizome dataset LINCS L1000 CMAP Signatures of Differentially Expressed Genes for Small Molecules
Set type: small molecule perturbation
Association: gene-small molecule associations by differential expression of gene following small molecule perturbation
Measurement: gene expression by L1000 assay

Increased expression (100):
MT1F, ARMCX1, SPRY1, CADM1, RAPGEF5, ZFP36, MT1E, PKP2, PLAU, MCL1, DUSP6, AUTS2, IGFBP5, MT1G, PAPSS2, RGS5, MMP2, FZD6, PPFIBP1, JAG1, DKK3, PTPRC, CD9, INHBA, MAFF,
TCF4, RND3, XIST, DNMT3A, INHBB, MEIS2, CHIC2, FLT1, TMEM158, KRT8, CD93, SPRY2, IGHM, CXCL14, CLEC2B, ENPP1, ETS2, RGCC, 1060P11.3, IRF1, TRIB1, DPYSL3, CD55, IGL, SNX7,
PECAM1, RGS16, MT1X, SPARCL1, MAP1B, CD74, GAL, ACKR3, S100A8, CAMSAP2, IGKC, PXDN, CHI3L1, THBS1, SPRY4, BEX3, RGS1, SMURF2, TRIM2, STK38L, FAM107A, FST, MT1HL1, MAP7, G0S2,
MT1M, SCG5, APBB2, GREM1, EDN1, ADGRF5, CCN2, MT1H, LMO3, VEGFA, ATF3, IER3, JCHAIN, IDO1, FILIP1L, SNAI2, BMP2, FOSB, PRKCI, HSD17B6, PCLO, SERPINE1, CRABP1, SOCS2, ANGPT2

Decreased expression (72):
- SERPINA3 (serpin family A member 3)
- BIRC5 (baculoviral IAP repeat containing 5)
- MAMLD1 (mastermind like domain containing 1)
- IL17RB (interleukin 17 receptor B)
- STAT1 (signal transducer and activator of transcription 1)
- PCTP (phosphatidylcholine transfer protein)
- RPA1 (replication protein A1)
- NME4 (NME/NM23 nucleoside diphosphate kinase 4)
- TSPAN8 (tetraspanin 8)
- AP2B1 (adaptor related protein complex 2 subunit beta 1)
- PTTG1 (PTTG1 regulator of sister chromatid separation, securin)
- PXMP2 (peroxisomal membrane protein 2)
- TLR4 (toll like receptor 4)
- TFF1 (trefoil factor 1)
- EBP (EBP cholestenol delta-isomerase)
- ARL6IP5 (ARF like GTPase 6 interacting protein 5)
- OPN3 (opsin 3)
- SEC11A (SEC11 homolog A, signal peptidase complex subunit)
- NR2F2 (nuclear receptor subfamily 2 group F member 2)
- SRC (SRC proto-oncogene, non-receptor tyrosine kinase)
- PRKCA (protein kinase C alpha)
- ELOVL2 (ELOVL fatty acid elongase 2)
- SORD (sorbitol dehydrogenase)
- AKR1B10 (aldo-keto reductase family 1 member B10)
- CYBA (cytochrome b-245 alpha chain)
- CST3 (cystatin C)
- INPP4B (inositol polyphosphate-4-phosphatase type II B)
- HOXC6 (homeobox C6)
- LUC7L3 (LUC7 like 3 pre-mRNA splicing factor)
- CXCL12 (C-X-C motif chemokine ligand 12)
- PARP2 (poly(ADP-ribose) polymerase 2)
- LOC440434
- PIP4K2B (phosphatidylinositol-5-phosphate 4-kinase type 2 beta)
- LEPR (leptin receptor)
- LTF (lactotransferrin)
- DMD (dystrophin)
- AKR1C1 (aldo-keto reductase family 1 member C1)
- KLK11 (kallikrein related peptidase 11)
- GPER1 (G protein-coupled estrogen receptor 1)
- AKR1C2 (aldo-keto reductase family 1 member C2)
- PDZK1 (PDZ domain containing 1)
- CYP1B1 (cytochrome P450 family 1 subfamily B member 1)
- DHRS2 (dehydrogenase/reductase 2)
- CCL18 (C-C motif chemokine ligand 18)
- KIF20A (kinesin family member 20A)
- AURKA (aurora kinase A)
- FGF13 (fibroblast growth factor 13)
- ACSL1 (acyl-CoA synthetase long chain family member 1)
- ACACA (acetyl-CoA carboxylase alpha)
- BASP1 (brain abundant membrane attached signal protein 1)
- TCN1 (transcobalamin 1)
- CDH2 (cadherin 2)
- F5 (coagulation factor V)
- DKK1 (dickkopf Wnt signaling pathway inhibitor 1)
- SLC7A11 (solute carrier family 7 member 11)
- CPS1 (carbamoyl-phosphate synthase 1)
- SHQ1 (SHQ1, H/ACA ribonucleoprotein assembly factor)
- SERPINA5 (serpin family A member 5)
- CLU (clusterin)
- ALDH1A1 (aldehyde dehydrogenase 1 family member A1)
- SLC27A2 (solute carrier family 27 member 2)
- MPHOSPH9 (M-phase phosphoprotein 9)
- SLC39A6 (solute carrier family 39 member 6)
- KRT10 (keratin 10)
- CCNF (cyclin F)
- EZH2 (enhancer of zeste 2 polycomb repressive complex 2 subunit)
- AKR1C3 (aldo-keto reductase family 1 member C3)
- PPIF (peptidylprolyl isomerase F)
- RARRES1 (retinoic acid receptor responder 1)
- HSPA1A (heat shock protein family A (Hsp70) member 1A)
- CDC20 (cell division cycle 20)
- CTSH (cathepsin H)
